Bisoprolol (hemifumarate)_BT-474
Homo sapiens, Harmonizome dataset Tahoe Therapeutics Tahoe 100M Perturbation Atlas

Bisoprolol (hemifumarate) perturbation in BT-474 cell line (Tahoe Therapeutics)

Set type: drug perturbation
Association: gene-drug perturbation associations by differential expression of gene following drug perturbation
Measurement: gene expression by RNA-seq

Increased expression (100):
VMP1, ERBB2, HMGCS1, IGFBP5, RARRES1, NTN4, ACSL3, ELOVL5, RNF19A, MDM2, CCND1, SEMA3C, ITGA2, THSD4, ACACA, OSMR, SRCIN1, YWHAB, ELF3, SERPINB4, TRPS1, ARID5B, DUSP16, CYP1B1, PAWR,
INPP4B, TOM1L1, AHR, HIF1A, KAZN, MYO1B, GPRC5A, TMC5, CD55, DOCK5, ST3GAL1, PLCB1, TP53INP2, CEMIP2, PIK3R3, DUSP4, EIF4G2, YWHAZ, LRBA, PHLDB2, APP, PMEPA1, GSE1, GDPD1, SERPINB3,
VAV3, LDLR, USP53, KLF6, ABCC3, ITGB1, NCOA7, CDH15, MUC6, NCAM2, WWOX, ICAM1, TC2N, SLC7A2, ALCAM, NF1, GSK3B, GLCCI1, ELL2, HSPA8, ITGB6, FOXP1, PRAG1, NFIB, EGR1,
TSC22D2, FADS2, STAT3, S100A9, ANKRD36C, BCAS1, CATSPERB, INSR, UBE2H, STS, ENAH, ANKRD30A, NUCKS1, POTEF, MED13L, NRIP1, B4GALT1, ABHD17C, SDC4, ADAM9, ZNF652, CD164, NAMPT, CCNI, TMEM45B

Decreased expression (100):
RPL23, FTH1, NDRG1, LUC7L3, RPL19, INTS6, CEP250, FBXL20, HNRNPA2B1, GBE1, MT2A, DTNA, RPL37A, GRB10, ACTG1, MMP24OS, AGAP1, NUFIP2, ZMYND8, NCOA3, HNRNPC, PRELID2, ZSWIM6, PPP6R3, GAPDH,
STXBP4, AEBP2, PLSCR2, SBF2, RAB7A, USO1, TMSB10, APPBP2, ANKRD12, GMDS, LOC112694756, MIPOL1, KRT86, RAD51B, KDM5B, HELZ, RCOR1, FAM219A, ZNF292, UBR5, NABP1, DENND1A, ZBTB20, UBAP2, TPD52,
BNIP3L, LIMCH1, PITPNC1, ITPR1, UQCC1, FXR1, FAM168A, ADIPOR2, SMG1, VEGFA, RPL37, RPS3, VAPB, EGFR, DSCAM, CBFA2T2, RPS19, HSP90B1, RTN3, ARIH1, GPATCH2L, ZNF207, LARP4B, LRRFIP1, LMNA,
SRRM2, BACE2, CCNY, EZH2, PGK1, NCAPG2, FOXN3, BBX, KMT2E, RPS8, RYK, GOLGB1, MCU, RBM25, RC3H1, IGF1R, SETD5, CDK13, ASCC3, RPL9, SMC4, ENO1, FNIP1, PARD3, SLC22A23
